# BRD-K19220233_JNK-9L_BT20_3_h_0.37_um

Organism: Homo sapiens
Source: Harmonizome dataset LINCS L1000 CMAP Signatures of Differentially Expressed Genes for Small Molecules
Set type: small molecule perturbation
Association: gene-small molecule associations by differential expression of gene following small molecule perturbation
Measurement: gene expression by L1000 assay

Increased expression (23):
EREG, FBN1, ALCAM, MUC16, MMP7, PAM, FOLR1, CD52, MAL, MYOF, COL3A1, ST3GAL5, COL1A1, VCAN, CPB1, ISG15, SLC5A6, LAMC1, PAX8, BCAT1, WFDC2, CLDN3, IFT57

Decreased expression (32):
- AKR1B10 (aldo-keto reductase family 1 member B10)
- ARID4B (AT-rich interaction domain 4B)
- BHLHE40 (basic helix-loop-helix family member e40)
- BTG1 (BTG anti-proliferation factor 1)
- CCND2 (cyclin D2)
- CEBPA (CCAAT enhancer binding protein alpha)
- DNAJB9 (DnaJ heat shock protein family (Hsp40) member B9)
- FAM117A (family with sequence similarity 117 member A)
- FXYD3 (FXYD domain containing ion transport regulator 3)
- FZD7 (frizzled class receptor 7)
- GATA2 (GATA binding protein 2)
- HMGB2 (high mobility group box 2)
- IER5 (immediate early response 5)
- JCHAIN (joining chain of multimeric IgA and IgM)
- KDM5B (lysine demethylase 5B)
- KRT15 (keratin 15)
- LMO2 (LIM domain only 2)
- MYCN (MYCN proto-oncogene, bHLH transcription factor)
- NCK1 (NCK adaptor protein 1)
- NFE2L2 (NFE2 like bZIP transcription factor 2)
- NFIL3 (nuclear factor, interleukin 3 regulated)
- NRIP1 (nuclear receptor interacting protein 1)
- PLK2 (polo like kinase 2)
- PTGER4 (prostaglandin E receptor 4)
- RNF19B (ring finger protein 19B)
- RNPS1 (RNA binding protein with serine rich domain 1)
- S100P (S100 calcium binding protein P)
- SELENOP (selenoprotein P)
- SOX9 (SRY-box transcription factor 9)
- TCN1 (transcobalamin 1)
- TFPI (tissue factor pathway inhibitor)
- TXNL4B (thioredoxin like 4B)
